# CPC004 PC3 24H-BRD-K36055864 (cycloheximide)-10.0

Organism: Homo sapiens
Source: Enrichr library LINCS L1000 Chem Pert
Set type: genes differentially expressed after treatment with a drug or compound
Resource: https://clue.io/

Up-regulated or higher (72):
- XPO7 (exportin 7)
- EDA (ectodysplasin A)
- ECD (ecdysoneless cell cycle regulator)
- ABCF2 (ATP binding cassette subfamily F member 2)
- TAF1A (TATA-box binding protein associated factor, RNA polymerase I subunit A)
- PSMG1 (proteasome assembly chaperone 1)
- CISD1 (CDGSH iron sulfur domain 1)
- APOE (apolipoprotein E)
- ASIC2 (acid sensing ion channel subunit 2)
- EXOSC4 (exosome component 4)
- GBP1 (guanylate binding protein 1)
- AMDHD2 (amidohydrolase domain containing 2)
- CRYGC (crystallin gamma C)
- URI1 (URI1 prefoldin like chaperone)
- GMDS (GDP-mannose 4,6-dehydratase)
- PPP1CC (protein phosphatase 1 catalytic subunit gamma)
- CNMD (chondromodulin)
- CALB2 (calbindin 2)
- CCND2 (cyclin D2)
- KIF20A (kinesin family member 20A)
- PNP (purine nucleoside phosphorylase)
- CXCR5 (C-X-C motif chemokine receptor 5)
- ADCYAP1 (adenylate cyclase activating polypeptide 1)
- HOXA10 (homeobox A10)
- APOF (apolipoprotein F)
- FOXO1 (forkhead box O1)
- DDX31 (DEAD-box helicase 31)
- BAG4 (BAG cochaperone 4)
- DCAF11 (DDB1 and CUL4 associated factor 11)
- ATP5MJ (ATP synthase membrane subunit j)
- CAPN10 (calpain 10)
- NPC1 (NPC intracellular cholesterol transporter 1)
- INSRR (insulin receptor related receptor)
- NALF2 (NALCN channel auxiliary factor 2)
- TAF6 (TATA-box binding protein associated factor 6)
- NOX4 (NADPH oxidase 4)
- CHD8 (chromodomain helicase DNA binding protein 8)
- PPIL2 (peptidylprolyl isomerase like 2)
- CRYGB (crystallin gamma B)
- DPM2 (dolichyl-phosphate mannosyltransferase subunit 2, regulatory)
- PSPH (phosphoserine phosphatase)
- RAD50 (RAD50 double strand break repair protein)
- TBC1D1 (TBC1 domain family member 1)
- HFE (homeostatic iron regulator)
- ATP2B3 (ATPase plasma membrane Ca2+ transporting 3)
- ATP2B1 (ATPase plasma membrane Ca2+ transporting 1)
- CEP76 (centrosomal protein 76)
- KCNA10 (potassium voltage-gated channel subfamily A member 10)
- CSF2RA (colony stimulating factor 2 receptor subunit alpha)
- CFH (complement factor H)
- PMP22 (peripheral myelin protein 22)
- PAK1 (p21 (RAC1) activated kinase 1)
- RAB3GAP2 (RAB3 GTPase activating non-catalytic protein subunit 2)
- ACAP1 (ArfGAP with coiled-coil, ankyrin repeat and PH domains 1)
- CHD7 (chromodomain helicase DNA binding protein 7)
- ACAN (aggrecan)
- CDH6 (cadherin 6)
- ITCH (itchy E3 ubiquitin protein ligase)
- CLN8 (CLN8 transmembrane ER and ERGIC protein)
- CAV1 (caveolin 1)
- ENDOU (endonuclease, poly(U) specific)
- JPT2 (Jupiter microtubule associated homolog 2)
- TMEM97 (transmembrane protein 97)
- EDEM3 (ER degradation enhancing alpha-mannosidase like protein 3)
- HEMK1 (HemK methyltransferase 1, mitochondrial release factors N(5)-glutamine)
- GART (phosphoribosylglycinamide formyltransferase, phosphoribosylglycinamide synthetase, phosphoribosylaminoimidazole synthetase)
- GZMA (granzyme A)
- APOA1 (apolipoprotein A1)
- FBXO9 (F-box protein 9)
- EI24 (EI24 autophagy associated transmembrane protein)
- SKP1 (S-phase kinase associated protein 1)
- CAV2 (caveolin 2)

Down-regulated or lower (109):
ADCY2, ADD3, AHCYL2, AIF1, AKAP10, ALDH9A1, ALDOA, ALMS1, APC2, ASB4, ATF1, ATP11B, ATP6V0E1, ATXN7L1, AURKA, BATF, BFSP2, BIRC2, BMAL1, BMP7, BNC2, BRD4, BSCL2, CAMK2B, CCDC144A,
CCDC92, CD2BP2, CD81, CDC16, CDC42, CENPC, CFAP410, CFLAR, CHN2, CIB2, CLASP2, CLEC1B, CLSTN1, COL8A1, COPB2, CPNE6, CSN3, CTSD, CYP2A7P1, DACH1, DCAF16, DECR2, DHRS2, DICER1, DIMT1,
DOCK6, DUSP26, EFCAB14, ELP4, EML3, EVA1B, FBXO11, FHL1, FIS1, FRS2, FZD1, GABBR1, GABRP, GAPDH, GNAQ, GPATCH8, GPR161, GRAMD1C, GRN, GSTM1, H2BC8, HADHA, HFE, HLF, HLTF,
HNRNPH3, HOXD10, HSPH1, KANSL1L, KAZN, KIT, KXD1, LYRM1, MAN2B1, MAPK13, MELK, MTHFD2, NAV2, NUP133, PAK6, PGRMC1, PLS1, POLG2, PSMC6, RETREG2, RFC2, RPS6, SEC61A2, SLC19A4P, SNCA,
SNTB2, STIMATE, TEFM, TMEM258, TOP2A, TRAPPC6A, TRIM2, ZDHHC6, ZNF586
